# CRCGN015_MCF10A.TP53.M_24H:B16

Organism: Homo sapiens
Source: Harmonizome dataset Carcinogenome Chemical Perturbation Carcinogenicity Signatures
Set type: small molecule perturbation
Association: gene-small molecule perturbation associations by differential expression of gene following small molecule perturbation
Measurement: gene expression by L1000 assay

beta-naphthoflavone 100.0 um perturbation at 24 h in MCF10A.TP53.M (Carcinogenome)

Increased expression (61):
ADO, MEF2C, KDM5D, CCL2, EIF1AY, HSD17B11, DDX3Y, CCDC92, ITFG1, USP9Y, STAMBP, EPN2, NLGN4Y, MYL11, TAF5, CKM, IL12RB2, TIPARP, GSTT1, MYL1, TNNI1, CSRP3, IL1B, UTY, ZFY,
TIMM22, NRBF2, GDF10, GNA11, DDX10, GPATCH1, MMRN1, SYNPO2L, ST8SIA4, CADPS2, PECR, CD226, TPM3, GPER1, ASTN1, LRP1B, KRT16, KCNJ12, PANK4, TLE2, KRT6B, TNNC2, NISCH, TBXA2R, RIT2,
KCNN2, TPD52L2, TUBB4A, GPR22, TNF, HSPB6, MYL2, MACROD1, ZNF365, GRB7, ACTA1

Decreased expression (31):
CCNB1, TUBB6, PPP2R5E, DNAJC15, KDM5C, NUSAP1, ANXA2, LOC124905557, CDK4, FPGS, SMC1A, NGRN, BASP1, ZRSR2, OFD1, GFUS, IQCC, TUT1, CNIH1, HSPA1A, KDM6A, OSR2, ARB2A, MTIF2, UBA1,
PIH1D1, ADI1, ANKRA2, CPNE3, STXBP2, MMD
